# ABCD3

Organism: Homo sapiens
Source: Harmonizome dataset CM4AI KOLF21J CRISPRi Gene Perturbation Atlas
Set type: gene perturbation
Association: gene-gene perturbation associations by differential expression of gene A following perturbation of gene B
Measurement: gene expression by RNA-seq

ATP-binding cassette, sub-family D (ALD), member 3. The protein encoded by this gene is a member of the superfamily of ATP-binding cassette (ABC) transporters. ABC proteins transport various molecules across extra- and intra-cellular membranes. ABC genes are divided into seven distinct subfamilies (ABC1, MDR/TAP, MRP, ALD, OABP, GCN20, White). This protein is a member of the ALD subfamily, which is involved in peroxisomal import of fatty acids and/or fatty acyl-CoAs in the organelle. All known peroxisomal ABC transporters are half transporters which require a partner half transporter molecule to form a functional homodimeric or heterodimeric transporter. This peroxisomal membrane protein likely plays an important role in peroxisome biogenesis. Mutations have been associated with some forms of Zellweger syndrome, a heterogeneous group of peroxisome assembly disorders. Alternative splicing results in multiple transcript variants encoding distinct isoforms. [provided by RefSeq, Jul 2008] (NCBI Entrez Gene Database, 5825)

Increased expression (225):
SCGN, PAX3, SLC16A6, SIGLEC9, TUBB8, RSPO3, CXCL2, CXCL1, MS4A14, KCNE1, OR2AG1, APLN, ACTG2, SLC46A2, LRRTM2, CX3CL1, RAX, BTLA, WNT3A, SPRY4, SGPP2, CRX, OCSTAMP, PHYHIPL, CD180,
NR2F2, TMEM184A, MEIG1, RHOJ, WFDC13, CORIN, NLRP6, GALNT5, CAMK1G, UPP2, NCCRP1, PTK6, SLC37A2, LGALS4, LDHC, DNAAF3, RNF39, SLC22A7, GAD2, TAS2R46, C20orf204, SMIM36, H1-10, MCHR1, AVPR1B,
TYROBP, CAPN3, PNLIPRP2, DUSP8, TAF9B, EOLA1, EEF1AKMT3, SMIM43, IQCN, CLEC20A, CPHXL, H4C13, FLACC1, AJM1, INKA1, GPRASP3, C1QTNF9B, ANO3, GATA2, LOC390937, SMIM45, KBTBD13, MS4A6E, COL19A1, TSSK6,
TMPRSS11D, CD274, INHBC, GABRB2, SCRG1, PRDM6, MLANA, HNF1B, TLR8, GOLGA7B, NR1I3, IRF4, TUBA3D, CAPN14, ZNF503, PCDHGB4, GOLGA6B, NPFFR1, SLC11A1, C16orf78, CBX8, GABRR2, DRD4, MUC13, CLRN2,
CRYBB3, LYG1, CCDC158, CCDC154, NIM1K, PATE4, SHOX2, NOG, OR56A3, TNR, IL11, TEX19, SLC31A2, KLHDC1, KCNA7, LAMB3, PPP1R27, WNT4, SDR42E1, FBXO15, TEX29, POU4F1, LY6G6D, CYP2D6, TEX12,
CHRNA1, CHRNA6, CALR3, BEAN1, MESP1, TAPBPL, SCNN1B, CFP, ITLN2, CASS4, PLA2G4D, EPN3, TRPM1, TTC36, DIABLO, CEACAM16, VMAC, OR14A16, PRSS53, POU3F3, ACKR3, TMIGD2, CD86, APOH, ADAM20,
ADAM21, GP1BA, FBXO32, FGF16, SLC15A5, A1CF, MST1R, EPSTI1, TXN2, HNRNPA2B1, ZNF837, AP2A1, SH3RF3, H4C6, TM9SF2, DOK3, ADAMTS18, UNC13D, TCIRG1, GRAMD2A, ALS2CL, RPS6KA4, LMOD1, KCNMB4, ACSS3,
MTERF3, PLXDC2, CYP27B1, TRMO, TRAPPC4, DDX46, EIF3I, YIPF5, INCA1, ATP2A1, ZNF99, IL4I1, GNPTG, TXNDC15, PRSS16, CRMP1, UBAP1L, LRP2, RAB9B, DNAJC2, RABEP2, GNAI1, CPNE5, ACAN, FKBP8,
RAF1, COX6B1, USP51, LEMD2, CALM3, MET, POLR1F, MRM1, TNFAIP8L2-SCNM1, WHAMM, SNX24, AP5Z1, CTSC, CCDC25, UBA2, MNMIP1, ZNF763, MRPS2, BEND3, IMPDH1, INTS2, MAF, HIVEP2, TRMT112, SLC29A2

Decreased expression (92):
- EPAS1 (endothelial PAS domain protein 1)
- DNAH17 (dynein axonemal heavy chain 17)
- RAB33A (RAB33A, member RAS oncogene family)
- PLAC8L1 (PLAC8 like 1)
- MTHFSD (methenyltetrahydrofolate synthetase domain containing)
- ZNF707 (zinc finger protein 707)
- CLN5 (CLN5 lysosomal BMP synthase)
- URB1 (URB1 ribosome biogenesis factor)
- NPPC (natriuretic peptide C)
- TOR4A (torsin family 4 member A)
- HES4 (hes family bHLH transcription factor 4)
- CYP2A13 (cytochrome P450 family 2 subfamily A member 13)
- MRPL53 (mitochondrial ribosomal protein L53)
- CHGB (chromogranin B)
- PANO1 (proapoptotic nucleolar protein 1)
- ASCL3 (achaete-scute family bHLH transcription factor 3)
- RASSF6 (Ras association domain family member 6)
- DENND6B (DENN domain containing 6B)
- KCNRG (potassium channel regulator)
- ZNF879 (zinc finger protein 879)
- CFAP54 (cilia and flagella associated protein 54)
- SHC2 (SHC adaptor protein 2)
- GAD1 (glutamate decarboxylase 1)
- NRSN1 (neurensin 1)
- CCDC60 (coiled-coil domain containing 60)
- PRRT1B (proline rich transmembrane protein 1B)
- ANKRD37 (ankyrin repeat domain 37)
- CNGB3 (cyclic nucleotide gated channel subunit beta 3)
- CSF1 (colony stimulating factor 1)
- LRRC3 (leucine rich repeat containing 3)
- TLR5 (toll like receptor 5)
- ZAN (zonadhesin)
- CLCN1 (chloride voltage-gated channel 1)
- NGEF (neuronal guanine nucleotide exchange factor)
- MCHR2 (melanin concentrating hormone receptor 2)
- SCRT2 (scratch family transcriptional repressor 2)
- RHBDL1 (rhomboid like 1)
- OR2A5 (olfactory receptor family 2 subfamily A member 5)
- PAG1 (phosphoprotein membrane anchor with glycosphingolipid microdomains 1)
- STAR (steroidogenic acute regulatory protein)
- BBS5 (Bardet-Biedl syndrome 5)
- CCL28 (C-C motif chemokine ligand 28)
- SH2D4B (SH2 domain containing 4B)
- ARG1 (arginase 1)
- UBE2G1 (ubiquitin conjugating enzyme E2 G1)
- C19orf47 (chromosome 19 open reading frame 47)
- NR2E3 (nuclear receptor subfamily 2 group E member 3)
- AGAP5 (ArfGAP with GTPase domain, ankyrin repeat and PH domain 5)
- CDK15 (cyclin dependent kinase 15)
- CNOT2 (CCR4-NOT transcription complex subunit 2)
- RFTN2 (raftlin family member 2)
- MNS1 (meiosis specific nuclear structural 1)
- TMOD3 (tropomodulin 3)
- MYNN (myoneurin)
- SLC22A5 (solute carrier family 22 member 5)
- GSK3A (glycogen synthase kinase 3 alpha)
- ZNF530 (zinc finger protein 530)
- CCDC192 (coiled-coil domain containing 192)
- TUBGCP3 (tubulin gamma complex component 3)
- DLGAP1 (DLG associated protein 1)
- MOSMO (modulator of smoothened)
- FAM53A (family with sequence similarity 53 member A)
- PISD (phosphatidylserine decarboxylase)
- PBX2 (PBX homeobox 2)
- CEBPZOS (CEBPZ opposite strand)
- GXYLT1 (glucoside xylosyltransferase 1)
- EPHA7 (EPH receptor A7)
- GOLGA8A (golgin A8 family member A)
- INAFM1 (InaF motif containing 1)
- SLC25A35 (solute carrier family 25 member 35)
- PDE1A (phosphodiesterase 1A)
- COL28A1 (collagen type XXVIII alpha 1 chain)
- NCALD (neurocalcin delta)
- OTOGL (otogelin like)
- TOGARAM2 (TOG array regulator of axonemal microtubules 2)
- PKP4 (plakophilin 4)
- SLC39A13 (solute carrier family 39 member 13)
- LDLRAD3 (low density lipoprotein receptor class A domain containing 3)
- XYLT2 (xylosyltransferase 2)
- RANGAP1 (Ran GTPase activating protein 1)
- PSMD13 (proteasome 26S subunit, non-ATPase 13)
- LRRC40 (leucine rich repeat containing 40)
- CASZ1 (castor zinc finger 1)
- CFAP58 (cilia and flagella associated protein 58)
- CCR10 (C-C motif chemokine receptor 10)
- NAT1 (N-acetyltransferase 1)
- ITPKC (inositol-trisphosphate 3-kinase C)
- RIN2 (Ras and Rab interactor 2)
- CACNA1A (calcium voltage-gated channel subunit alpha1 A)
- AAMP (angio associated migratory cell protein)
- TMEM151B (transmembrane protein 151B)
- PAN3 (poly(A) specific ribonuclease subunit PAN3)
